MCF7 JNJ-26854165 100NM 24H
Homo sapiens, Enrichr library Sciplex Drug Perturbation Signatures 2025

Set type: genes differentially expressed after treatment with a drug or compound
Resource: https://jaspar.elixir.no/

Up-regulated or higher (499):
ABCA3 ABCC5 ABHD17B ABHD17C ABI1 ADAMTS19 ADCK1 ADCY9 ADH5 ADIPOR2 ADRM1 AHCTF1 AKAP9 ALCAM ANK3 ANKRD17 ANKRD26 APOD APP ARFGEF1 ARFGEF3 ARHGAP5 ARHGEF28 ARID2 ARK2N
ARRDC3 ATAD2B ATG9A ATOSA ATP6V1G1 ATP9B ATRX ATXN1 BABAM2 BACE1 BAZ2A BCAP31 BCAR3 BCAS3 BCL2L1 BICDL1 BIRC6 BMPR1B BPTF BRCA2 BRD4 C1GALT1C1 CAB39L CACNG4 CADM1
CALCR CAMSAP1 CAMSAP2 CAND1 CCAR1 CCDC6 CCNK CCSER1 CCT5 CD2AP CD63 CDC42SE1 CDKAL1 CELSR2 CEMIP2 CENPE CEP290 CEP95 CERT1 CHCHD6 CHD3 CHD9 CIRSR CLEC16A CLIP1
CLU CNKSR3 CNPY2 COBL COP1 COX10 COX7A2 CRADD CREBBP CRIM1 CROT CSTF1 CTSA CUEDC1 CUEDC2 CUX1 DCDC2 DCTN1 DDB2 DDTL DDX24 DDX5 DENND4C DERL1 DHCR7
DIAPH1 DIDO1 DIP2B DIP2C DIS3L2 DNAAF9 DNAJB6 DNM1 DNMBP DOCK1 DPYD DRAM1 DUSP4 DYM ECHDC2 EDC3 EDEM2 EEIG1 EFHD1 EIF5B EMB EMC3 EML6 EMSY ENTREP1
EPB41L2 EPHX1 ERBB4 ERGIC1 ESR1 EXD3 EXOC6B FAM222B FBP1 FBXO22 FBXW4 FCHSD2 FDPS FHIP1A FLII FLNB FMN1 FREM2 FUT8 FXYD3 FYCO1 GALNT11 GAPVD1 GART GATAD2B
GFOD2 GFRA1 GIGYF2 GLCCI1 GNA14 GNAS GNB1 GNGT1 GNPTAB GOLGA3 GOLGA4 GON4L GPC6 GPHRA GPR137C GPRC5A GREB1 GRHL2 GSN GUSB GXYLT1 H2AC6 H3C4 H4C8 HACD3
HEATR5A HIP1 HOOK2 HP1BP3 HSPH1 HYOU1 ICE2 IDE IMMT INO80 INVS IPO9 IRAK1 JAK1 JAK2 KANK2 KANTR KIAA0319L KIAA1958 KIF21A KMT2C KPNA6 KRT18 KRT19 KRT8
LAMP1 LARGE1 LARP1B LGALS3 LLGL2 LMBR1 LMBRD1 LONRF2 LPCAT3 LRBA LRMDA LRP10 LTBP1 LURAP1L LYPD6 LYPD6B MACROD2 MALRD1 MAML3 MAN1A1 MAP2K1 MAP3K1 MAP3K3 MAST2 MED13
MEIS1 MELK MKRN1 MLPH MPHOSPH10 MPP3 MREG MRPL10 MRPL20 MRPL4 MRPS25 MSI2 MTHFD1 MTMR4 MYL6 MYO16 MYO1D MYO5C MYOF N4BP2L2 NAA25 NAA50 NAXE NBEAL1 NCKAP1
NCOA1 NDUFS4 NEDD4L NEK7 NFAT5 NFE2L1 NINJ1 NKTR NLK NR6A1 NRCAM NRG3 NRIP1 NTN1 NUDCD3 NUMA1 NUMB NUP210L NXNL2 OSBPL10 OTUD4 PACS1 PAFAH1B1 PAN3 PAPSS1
PARN PATJ PBX1 PCM1 PCMT1 PCNX1 PCYT1A PDCD4 PDE7A PDE8A PHACTR2 PHF21A PHIP PHLPP2 PIAS1 PIGU PIKFYVE PLCB4 PLEKHB2 PLXDC2 PMEPA1 POLA1 POLD3 POLR1D PPCDC
PPL PPM1D PPM1H PPP2R5E PPP3CA PREX1 PRKCE PRMT1 PRPF40A PRXL2A PSD3 PSMD4 PSMD8 PSME4 PTBP2 PTK2 PTPN13 PTPN4 PTPRG QRICH1 QRSL1 R3HCC1L RAB3GAP1 RAB3GAP2 RABEP1
RABGAP1 RALGAPA1 RANBP10 RASSF8 RBM26 RBM6 RDX REEP3 RERE RGS22 RGS6 RHOD RIC1 RMND1 RNASET2 RNF169 RNPEP ROCK2 RPS27L RRBP1 RRP36 RSRP1 RYK S100PBP SAMD12
SCAF8 SCD SCFD1 SCLT1 SCUBE2 SDK1 SEC14L1 SEC24B SETD2 SETX SFSWAP SFXN2 SGMS1 SH3BP5 SHOC2 SIMC1 SIPA1L1 SLC12A2 SLC19A2 SLC24A3 SLC25A25 SLC2A1 SLC30A9 SLC35E1 SLC37A1
SLC38A2 SLC39A11 SLC44A1 SLC6A14 SMARCA5 SMYD2 SMYD3 SNX27 SNX29 SORCS1 SOS1 SOX13 SPAG7 SPATS2 SPATS2L SPG7 SPTBN1 SPTSSB ST6GALNAC2 ST8SIA6 STAM2 STARD10 STARD13 STAT3 STAU2
STC2 STK24 STK38 STRN3 SULF2 SUMF1 SYMPK SYT10 SYT7 SYTL4 TAOK1 TAOK3 TASOR TBC1D1 TBC1D12 TBC1D4 TBC1D9 TBCK TCAF1 TCF12 TCF7L1 TET3 THOC2 THSD4 TMCC1
TMEM135 TMEM181 TMEM184B TMEM248 TMEM64 TMPRSS4 TNRC18 TOM1L1 TOM1L2 TOP6BL TPD52L1 TPR TPRN TRAFD1 TRAPPC10 TRAPPC9 TRIM13 TRIM24 TRIM26 TRIP12 TRPC4AP TRPM7 TTC17 TTC6 TTLL10
TUBA1C TXNDC16 UBA6 UBAC2 UBE2G2 UBE3C UBL3 UBL4A UBN1 UBR2 UBR4 UEVLD UGCG UGGT2 USP15 USP25 USP32 USP34 USP4 USP48 WDFY3 WDR12 WDR7 WWOX WWP1
XPO1 XRN1 YIPF4 YLPM1 YME1L1 YY1 ZBTB4 ZBTB5 ZC3H13 ZC3H7A ZCCHC7 ZDHHC20 ZFAND6 ZFC3H1 ZFHX3 ZFP36L2 ZFR ZHX2 ZHX3 ZNF398 ZNF440 ZRANB3 ZSWIM5 ZYG11B

Down-regulated or lower (499):
RPL35A, TRIM25, SAMD4B, PCCA, ARL8B, ACTN4, SEPTIN6, TRIP11, BSG, RPLP1, RYBP, LOC112694756, EPHA4, RPLP0, RPS3, ATRAID, SYNE2, CLDN3, GMCL1, RPS5, CDK13, BAZ1B, AZIN1, RPS9, RSRC1,
FZR1, TBCD, MYO10, CLDN7, ENTPD5, BMP7, S100A11, ZNF292, KDM3A, USP22, MKLN1, PTGES2, EIF2AK2, TMED9, ATP6V0E1, NR2F2, PRR11, RAD23B, TPD52L2, PARP4, VSIG10, RPL14, LRIG1, RPLP2, FOXK1,
PLCB1, RPS24, PRKDC, SPRED2, ARPC2, RPL5, SELENOS, ZNRF3, FOXA1, PDIA6, RBM8A, RPL4, USP6NL, EIF2S1, MECP2, POTEF, RPL18A, GOLPH3L, SYAP1, RPS8, AGR2, SENP6, ADCY1, PIP4K2A, AREG,
CCND1, GLG1, ARHGEF12, SNX13, PLEC, TBC1D5, RPL38, TBL1X, RPL32, MYH14, TMSB10, RPL12, ARL6IP1, RORA, CMTM6, ISG15, RPSA, PPP6R3, HSPA5, SMARCC1, TBL1XR1, MYO1E, JUP, NOTCH2, APRT,
ANKIB1, ITGB4, RSL1D1, PLEKHA7, FANCC, ZSWIM6, NUCKS1, VAPB, MAZ, NSD2, SERPINA3, GANAB, VPS51, PGRMC2, IFT43, RAB5A, DSTYK, MTM1, DPP9, SPTLC2, TTC3, RPL15, STAT1, ADNP, FBXO11,
KBTBD2, CSTPP1, UBTF, RPN2, CPT1A, CPA6, MLXIP, DST, CUL3, GNAQ, XIAP, TOX4, PHC3, EIF3H, PTP4A2, NAALADL2, BRI3BP, INO80D, RPL6, CLIC4, GAN, PUM1, BCL9L, EMP2, SNTB2,
RPL27A, RPS23, ZNF652, EVL, SUPT16H, PLXNA4, ENO1, UBA52, PCLO, EEIG2, HCFC1, RPS13, SKA2, NUFIP2, PHPT1, RAD51C, LRP1B, RPS20, P4HB, RPS16, KYNU, ATP8B1, SEL1L, TFF1, OGA,
DYNLL2, TRIM56, RPS18, FLNA, LCOR, ECPAS, ABTB2, EPB41, DCAF1, NHERF1, AP2S1, RAB3D, DCAF10, RBM39, LIN54, CNNM2, BMPR2, POGZ, SMURF1, CCDC88C, SYT1, RPL13A, KCNK6, RPL35, NONO,
SLC7A2, UBC, CEP15, RLF, MRTFA, LDLR, BRIP1, PPIB, CLSTN2, SIPA1L3, APBB2, RBM3, PKP4, AGO3, ANXA4, SLC39A6, DSTN, GPATCH8, SHTN1, HSP90AA1, MSH2, COL4A5, CHD4, SEC11A, MTDH,
NUDT3, TPM4, RANBP9, NPAS3, MAP3K20, DRAP1, TRIM37, ELAPOR1, MAPK6, CCNI, HMGB1, RPL34, ZMYND8, SACK1B, IFI27, WASL, RPS19, COX6A1, PDLIM5, TM7SF2, RPL36, HIBADH, RAB31, NEBL, ZNF75D,
PIEZO1, STAG2, BRK1, BST2, NEMF, FBXW8, RAB6A, VMP1, NECTIN2, NDUFA1, PAWR, RACK1, PFKL, GABPB2, MORF4L2, SIL1, RPL18, CANX, INTS2, RPL3, RPS21, FAM174B, RERG, RPL37, NCKAP5,
YWHAE, RPL28, FAM168B, NSD1, NUBPL, PARP14, VEZF1, MIS18BP1, CA12, DDX6, TRIO, GLI3, IQANK1, CD276, CASK, MRPL13, TMBIM6, RPS17, RNASE3, TMOD3, BBX, HEATR5B, NHSL1, IGF1R, GCC2,
FNBP1, ABCA2, ILRUN, ZMYM5, GALNT10, STK39, ITGB1, PSEN1, ATXN7L1, AFAP1, LARP1, NAP1L4, EZH2, RXRA, UBXN7, PPM1E, HSPB1, RPS11, XYLT1, BLM, KHDRBS1, RFWD3, RPS2, KCNK1, CALU,
DNPEP, PDLIM7, PRPF6, H3-3B, ADGRG6, RPL10A, PTGES3, SGCG, SH3D19, NUP210, ARL15, RPS12, GAPDH, SAFB, PIK3C2A, TOP1, TPT1, PSMD6, RPS28, PACSIN2, GABPB1, DDX50, MZT2B, SEC31A, JARID2,
ACTG1, IQGAP1, SYTL2, NCOA2, IWS1, HNRNPUL1, ANP32B, YWHAZ, AP1G1, B4GALT1, SUPT20H, RPL36A, DSCAM, AGPAT2, DHDDS, MYADM, THOC7, SMG5, WAPL, ATAD2, LMNA, RABL6, ATP9A, XPOT, KAT6B,
TMEM51, NRP1, ATP2B1, VCL, APPBP2, PTPN1, MDM2, TMEM150C, RPS29, EEF1B2, HNRNPF, FOXP1, LGALS3BP, PACS2, PRDX5, MYO6, ZNF627, RNASEH1, RPS6, THADA, DDX42, RPS27, SERBP1, XRCC5, FNDC3B,
CMIP, HSP90B1, PRKCSH, PCDH7, GCN1, CYBA, NVL, MKI67, RPL8, SLC1A5, ZNF638, RPL30, HSPD1, HLA-E, RPL11, ZKSCAN1, USP9X, DROSHA, ITCH, NUP155, PDIA4, NHP2, LDHA, PTPRF, PDZRN3,
RPS7, RUVBL2, PHACTR4, ROBO1, OPA3, ZBTB43, WDHD1, RPL37A, CAPZA2, SF3B3, HECTD4, CCDC170, RPL29, PPP2R3C, GATA3, EVPL, FBXL18, PRRC2B, PABPC1, CAPZB, GALNT6, GSE1, PRDM4, ENSA, SLC7A5,
AGO2, PDXK, KIF13A, HEATR6, RETREG1, TMEM165, EPHA6, DGKH, SMC1A, CALR, GGA2, RPS14, TP53, ZBTB35, ADARB1, ADAM17, RPL7A, TFDP2, FANCI, ENAH, FTH1, NCAPD2, SUCLG2, MCM3AP, KAZN,
SCFD2, PRICKLE2, COX8A, EIF6, ARID4B, GTF2IRD1, ARSG, ERBB3, CHLSN, AVL9, PARD6B, TPM3, IFI6, TAPBP, CST3, FAM217B, MAVS, SSR2, RPS25, PDS5A, HNRNPAB, HNRNPA3, ELOVL6, HDGFL3
